Organism: Homo sapiens
Source: KnockTF
Method: differential expression after knockdown or knockout of a transcription factor or cofactor; direction is not given

Most changed genes, in the source's order (500):
APOD, PSENEN, DNAJC17, CRISPLD1, IFI6, TAF1D, ID1, CPLX1, ENC1, HPDL, SYBU, SGO2, NFKBIZ, RHOBTB1, CHADL, POLR1G, GHR, KLHL13, PLEKHH1, LAMB1, S100A2, MALAT1, DNAJB6, H2BC4, KLK11,
PCDHB14, SCUBE2, WASHC4, ZNF782, STT3A, KDM1B, FICD, LRP8, CYP24A1, NPY5R, ADRA2A, CYBA, PRDX5, NR1D2, CAV1, LDAF1, HOXA1, SCIN, WIPI1, DNM1, DONSON, HES4, PKD2, P3H4, PCP4,
ARHGEF4, FHOD1, FGF13, CYP1A1, TMEM192, P2RY6, ANKRD36B, IGF1R, NDP, NKAP, MID1IP1, AGR3, CALCR, PRKAR2B, PCDHB8, MATCAP1, NELL2, TEX2, PGBD1, S100A5, SHISA2, MYPOP, SPDYE2, RBBP5, LOC257396,
TMEM45A, SLC44A3, ELOVL2, PHF2P1, MSL2, NDRG4, HEATR4, APPL2, SERTAD3, MANEAL, KRT33A, CCDC86, FHL1, PAQR7, SOD2, UHMK1, MAP4K3, ME2, IGFBP3, NPNT, FAIM, CCDC83, IL17D, CDCA7L, ALG10,
OIT3, RAI14, ZNF329, TGIF2, TFF3, CDKN2AIP, BSG, P2RX5, CCDC137, RPS6KC1, HAPLN1, PPP2R1A, FOXA1, ATXN7L3B, GDAP1, TRH, PPP4C, FSD1, NUDT13, LAMC1, LDHC, HECTD3, RRS1, MAN1A1, MSMB,
IL12A, NETO2, CLIC3, FUT1, ARPC4, SORCS2, PKIA, CCDC78, NSF, CDX2, LCN15, ACSL1, C2CD4C, PUS7, LOC646903, RAMP3, SLC25A41, GNG13, PRSS16, FZD7, PLPPR3, DDX55, KBTBD6, SLC39A7, UBN1,
YPEL3, FAM117A, TCHH, H3-3A, RRAGA, MUC16, HNRNPL, ARHGEF6, SULT2B1, GEMIN5, FECH, TMEM179, ANO8, RPAP1, GPAT3, RPS24, HEATR5A, GGT1, TMEM87B, PARP9, NALF2, C9orf78, H2AC17, ASCL1, INCENP,
MAD2L2, HMCN1, SCARNA15, HOMER1, NUS1, ATP7B, SPOCK1, GGTLC1, AP2S1, FABP5, BYSL, SCO1, P2RY13, CCDC142, SULF1, ACOT8, PSMC3, CLDND2, TCIRG1, RPL39L, RRAGD, PFAS, KRT6A, WHAMM, XPO4,
RPL36A, GPANK1, NAA11, SERPINA3, NOP14, UST, ENTPD1, TMEM31, NPY1R, LYSMD2, LCLAT1, PCDH19, CCDC116, TCF24, GBF1, TTC7B, AGPAT2, MLLT11, TMC1, GPR137C, CD14, TRMT6, SLC25A43, PELP1, BCL7C,
IQCF2, RTN4RL1, SLC8A2, OMP, PLLP, UBE2S, EPHA4, PGM3, BNIPL, OPN3, RASL11A, ZP2, QRICH2, CLDN23, SMAD7, MIA, RBM24, ELAPOR2, FATE1, KLHDC3, RBMXL1, TRAPPC10, L1CAM, RNF43, CS,
MPDU1, TMEM160, TMEM154, KBTBD7, BMP4, PKP1, SLITRK6, CLGN, PIN1, CCNJ, ATRX, STRN4, CLK1, FZD9, CCL5, SCNN1B, MYO1A, ZNF256, LHX6, XRRA1, PIGW, GPRASP3, CIMAP1D, RLN2, PRMT1,
NFKB1, KRT33B, ZNF470, CMTM8, SLC6A14, LINC01551, ZNF45, METTL2B, LPIN1, TTR, UCA1, MAP3K21, JPH1, MYO5C, BST2, BFSP1, RWDD4, LENG8, SLAIN1, NFE2L3, BBX, AMPD2, PPP4R1, UPRT, ATCAY,
SLC37A3, IL22RA1, ZNF616, SIGMAR1, ENPP7, BCAS1, CACNA2D2, PDZD8, MACC1, PDZD4, TMEM65, ZNF696, IL3, PLBD1, RPP25, BACE2, CYP4F11, RFWD3, CAB39L, WFDC12, PVRIG, TRIM23, PCDHB16, CHRM4, RNF149,
PLPP3, INPP5E, IQCC, USP11, NPFFR2, GPRC5B, DNASE1L2, AAMP, CPB1, TRIM16, GLI4, CAPN9, BMS1, SAC3D1, SNUPN, SASH1, FASTKD5, MMEL1, PPRC1, RPPH1, RABAC1, ALPP, COX7B, ZNF260, FAM111B,
ZNF879, IGSF1, FBXL9P, GPR65, HERC2, ABHD15, CALB2, SPTA1, RBM28, NFXL1, NEBL, FAM170A, CABP5, MAP3K12, GPBAR1, CCDC146, TNFRSF12A, CDK18, LRTM2, SHISA9, FKBP9, TLE2, HOXA6, CASKIN2, ZNF813,
PRR3, TINAGL1, GNPDA1, ENPEP, FGL1, PPID, BCL2A1, DYNLL2, DNAJC14, CCNYL1, PRRT2, GUK1, ZNF792, OR1G1, MORN3, TRIP6, SYNGR3, CYB5D1, LYL1, UGT1A1, STING1, SECTM1, SESN2, ACIN1, CLDN17,
CEP72, NME4, MRPL2, PLEC, PGR, LILRA3, ORAI1, EP300, SLC16A9, SLC6A8, ZNF618, SOX2, POLQ, CDH12, TUBB2A, GPR162, EAF1, B4GALT5, GRM6, LUZP4, ANP32E, MEA1, ADORA2B, H4C13, FIP1L1,
TMEM268, DEXI, PNMA1, SRSF6, EFHD1, KCND1, RCSD1, RIOK1, ARFGAP3, JAML, TPR, KDM2B, EPB41L1, IQCE, VGF, GYS1, RALGAPB, ABCB10, KRT16, COL4A5, PRORSD1P, GNB2, PKDCC, C12orf75, MAPK3,
AMBN, NAT1, PRMT3, HSPA12A, MSLN, HERC5, LOC100190986, UAP1L1, H1-1, TSPAN4, SYT17, WDR82, ATP6V0A4, ALOX15, BANF1, SET, SPRR1A, NANP, WNT2B, ART5, ZNF124, LHPP, EIF5A, ZNF318, SERAC1,
MRPS9, TEX44, SERP1, TIPE3, MAP7D1, CHCHD10, DBIL5P, TMEM150C, RFK, PMM2, ZNF513, HTR1D, BRD2, PHLPP1, TSPOAP1, NAGK, CDK2AP1, STK39, CLEC14A, MED24, ZNF571, DCAF10, ADGRA1, NUMB, GRIP2

Perturbed factor: MAPK14 (DataSet_03_157)
